Organism: Homo sapiens
Source: Harmonizome dataset LINCS L1000 CMAP Chemical Perturbation Consensus Signatures
Set type: small molecule perturbation
Association: gene-small molecule associations by differential expression of gene following small molecule perturbation
Measurement: gene expression by L1000 assay

Increased expression (9):
ABHD6 DCUN1D4 EPHB2 MAPKAPK2 HS2ST1 ORC1 PDLIM1 NOTCH1 SLC16A1

Decreased expression (10):
SLC25A46, ENOPH1, ISOC1, NUSAP1, PSMD10, CPSF4, NRIP1, ITGB1BP1, FIS1, TSPAN8

Gene set: KISS1R_FBS
